Organism: Homo sapiens
Source: Harmonizome dataset LINCS L1000 CMAP Chemical Perturbation Consensus Signatures
Set type: small molecule perturbation
Association: gene-small molecule associations by differential expression of gene following small molecule perturbation
Measurement: gene expression by L1000 assay

Increased expression (23):
MINDY1, PRPF4, YTHDF1, NPRL2, HSPA8, CETN1, FBXO11, MYOZ3, OR12D3, CCR8, OR10H3, CYSLTR2, NOX3, EPB41L5, TAAR2, MAT2A, ACOX3, ZNF208, TRMT44, NUP210, VCAM1, IKZF2, FAM114A2

Decreased expression (5):
- GSTZ1 (glutathione S-transferase zeta 1)
- SMNDC1 (survival motor neuron domain containing 1)
- MAP2K4 (mitogen-activated protein kinase kinase 4)
- UBFD1 (ubiquitin family domain containing 1)
- WSB2 (WD repeat and SOCS box containing 2)

Gene set: BRD-K26526202
